Gene list: AZD-8055_A549
Species: Homo sapiens
Database: Harmonizome dataset Tahoe Therapeutics Tahoe 100M Perturbation Atlas
Description: AZD-8055 perturbation in A549 cell line (Tahoe Therapeutics)
Set type: drug perturbation
Association: gene-drug perturbation associations by differential expression of gene following drug perturbation
Measurement: gene expression by RNA-seq

Increased expression (100):
- PDE4D (phosphodiesterase 4D)
- THSD4 (thrombospondin type 1 domain containing 4)
- VIM (vimentin)
- EFNA5 (ephrin A5)
- ZSWIM6 (zinc finger SWIM-type containing 6)
- ACTG1 (actin gamma 1)
- CD55 (CD55 molecule (Cromer blood group))
- DOCK5 (dedicator of cytokinesis 5)
- SLC35F3 (solute carrier family 35 member F3)
- PITPNC1 (phosphatidylinositol transfer protein cytoplasmic 1)
- AKAP12 (A-kinase anchoring protein 12)
- ALCAM (activated leukocyte cell adhesion molecule)
- PHLDB2 (pleckstrin homology like domain family B member 2)
- IGFBP3 (insulin like growth factor binding protein 3)
- EGFR (epidermal growth factor receptor)
- HMGA2 (high mobility group AT-hook 2)
- ATP2B1 (ATPase plasma membrane Ca2+ transporting 1)
- CEMIP (cell migration inducing hyaluronidase 1)
- GOLGB1 (golgin B1)
- SQSTM1 (sequestosome 1)
- HERC4 (HECT and RLD domain containing E3 ubiquitin protein ligase 4)
- EIF1 (eukaryotic translation initiation factor 1)
- FNIP1 (folliculin interacting protein 1)
- EXT1 (exostosin glycosyltransferase 1)
- IGF1R (insulin like growth factor 1 receptor)
- RND3 (Rho family GTPase 3)
- SOD2 (superoxide dismutase 2)
- EHBP1 (EH domain binding protein 1)
- AKAP13 (A-kinase anchoring protein 13)
- SP100 (SP100 nuclear body protein)
- CA12 (carbonic anhydrase 12)
- MYO1E (myosin IE)
- ABL2 (ABL proto-oncogene 2, non-receptor tyrosine kinase)
- FTH1 (ferritin heavy chain 1)
- PDLIM5 (PDZ and LIM domain 5)
- ARIH1 (ariadne RBR E3 ubiquitin protein ligase 1)
- DUSP16 (dual specificity phosphatase 16)
- ZBTB20 (zinc finger and BTB domain containing 20)
- AUTS2 (activator of transcription and developmental regulator AUTS2)
- RAD51B (RAD51 paralog B)
- AHNAK (AHNAK nucleoprotein)
- TANC2 (tetratricopeptide repeat, ankyrin repeat and coiled-coil containing 2)
- ZC3H12C (zinc finger CCCH-type containing 12C)
- GBE1 (1,4-alpha-glucan branching enzyme 1)
- ERN1 (endoplasmic reticulum to nucleus signaling 1)
- AHNAK2 (AHNAK nucleoprotein 2)
- KCNMA1 (potassium calcium-activated channel subfamily M alpha 1)
- MCTP1 (multiple C2 and transmembrane domain containing 1)
- USP47 (ubiquitin specific peptidase 47)
- MACF1 (microtubule actin crosslinking factor 1)
- RNF213 (ring finger protein 213)
- CUX1 (cut like homeobox 1)
- ST6GAL2 (ST6 beta-galactoside alpha-2,6-sialyltransferase 2)
- MYO9A (myosin IXA)
- UACA (uveal autoantigen with coiled-coil domains and ankyrin repeats)
- MAP7 (microtubule associated protein 7)
- CRIM1 (cysteine rich transmembrane BMP regulator 1)
- HIVEP2 (HIVEP zinc finger 2)
- SHANK2 (SH3 and multiple ankyrin repeat domains 2)
- LIMCH1 (LIM and calponin homology domains 1)
- GAPDH (glyceraldehyde-3-phosphate dehydrogenase)
- BASP1 (brain abundant membrane attached signal protein 1)
- LHFPL2 (LHFPL tetraspan subfamily member 2)
- FMNL2 (formin like 2)
- IMMP2L (inner mitochondrial membrane peptidase subunit 2)
- KANK1 (KN motif and ankyrin repeat domains 1)
- ITGA2 (integrin subunit alpha 2)
- IQGAP1 (IQ motif containing GTPase activating protein 1)
- NDRG1 (N-myc downstream regulated 1)
- AADAC (arylacetamide deacetylase)
- MAML3 (mastermind like transcriptional coactivator 3)
- IGFBP1 (insulin like growth factor binding protein 1)
- MSI2 (musashi RNA binding protein 2)
- TMSB10 (thymosin beta 10)
- MYADM (myeloid associated differentiation marker)
- EXOC4 (exocyst complex component 4)
- SIPA1L3 (signal induced proliferation associated 1 like 3)
- PRKCA (protein kinase C alpha)
- TNS1 (tensin 1)
- BPTF (bromodomain PHD finger transcription factor)
- CTSL (cathepsin L)
- DHRSX (dehydrogenase/reductase X-linked)
- ANXA1 (annexin A1)
- PTPRM (protein tyrosine phosphatase receptor type M)
- VPS13B (vacuolar protein sorting 13 homolog B)
- LMO7 (LIM domain 7)
- RHCG (Rh family C glycoprotein)
- S100A6 (S100 calcium binding protein A6)
- KYNU (kynureninase)
- AGAP1 (ArfGAP with GTPase domain, ankyrin repeat and PH domain 1)
- TNS3 (tensin 3)
- ATXN1 (ataxin 1)
- RAB7A (RAB7A, member RAS oncogene family)
- ETNK1 (ethanolamine kinase 1)
- PEAK1 (pseudopodium enriched atypical kinase 1)
- CCDC88A (coiled-coil and HOOK domain protein 88A)
- ERC1 (ELKS/RAB6-interacting/CAST family member 1)
- JMJD1C (jumonji domain containing 1C)
- PALLD (palladin, cytoskeletal associated protein)
- SYNE2 (spectrin repeat containing nuclear envelope protein 2)

Decreased expression (100):
SERPINE1, DGKD, NAMPT, USP3, SMAD3, TXNRD1, CYP24A1, RTN4, VEZT, SPAG9, FGD6, HIF1A, HELZ, NUP58, BIRC6, KCTD9, AGFG1, WDR43, TOP2A, ITGB1, UBR5, MT2A, GOLGA4, TRIO, KLF7,
ADAM17, ARL5B, ECT2, ADAM9, UBA6, RBPJ, TNIP1, GPCPD1, KDM3A, UBA2, PTBP3, PABPC1, ASPH, WDR45B, PTMA, EREG, LUC7L3, SMURF2, RNF145, ELL2, CCNL1, OGA, RBM25, WWC1, OLA1,
ITGB5, BIRC2, CHD1, NPEPPS, PTPRJ, BIRC3, HNRNPA2B1, PRKDC, MYH9, RNF24, BTAF1, TM9SF3, KCMF1, FAR1, PLOD2, SUCO, ZNF292, NBAS, PSME4, NAP1L1, ANLN, ANXA2, PPP1R15B, PNISR, GPRC5A,
KMT2E, MAP3K2, CORO1C, MYO1B, TNFRSF10B, GARS1, ANKRD11, SETD5, NOP58, ERO1A, MT1X, FLNB, TGM2, BCL2L1, CKAP5, DDIT4, SEC24A, CA8, ALDH1A1, TOP1, NCOR1, SRP54, EML4, SP3, ATP13A3
